MARK4 knockdown 96h MCF7
Homo sapiens, Enrichr library L1000 Kinase and GPCR Perturbations

Set type: genes differentially expressed after knockdown, knockout, mutation or overexpression of the named gene
Resource: https://clue.io/

Up-regulated or higher (300):
EFNA2, LOC100131532, VHL, GTF3C5, DHPS, KAZALD1, WDR83OS, LENEP, YIPF2, GABRD, TSPAN9, EIF1B, SNAPC5, PLEKHG3, KPNA1, KIR3DS1, CAV3, NOS3, GAS8-AS1, PAX7, GCC1, ADAMTS6, TRPV4, MYF6, AIP,
CNOT4, PRMT8, SDC1, AK1, SIM1, RS1, CLUL1, SUGP1, FSCN2, RDH8, IRF3, DGCR11, SPATA1, ABCB11, ATP8B3, H6PD, DSTNP2, NPY6RP, SGCD, CHRNA1, SIRT4, ADAMTS12, CAMSAP1, MTSS1, UTS2,
ADPRH, MIR622, DLX6, PRY, STRA6, CNTLN, SMO, PARP3, VENTXP1, ZC2HC1C, ADRB1, FCGR1A, SOCS1, KXD1, TNP2, LRRC61, THPO, TPSD1, ZBTB5, SEMA4F, HES2, CDKN2A-AS1, PUF60, TMC6, RAB7A,
AGRP, RGS14, GLB1L, INO80B, TEF, SEC14L3, ELL, RPS3A, ABCC9, KIR2DS4, PTPRB, PANK4, ACAN, IHH, GBA3, NRL, ARFGAP1, FLJ13224, HPS1, SPMAP2, LPAL2, RAPSN, TRMO, CCZ1, PEX14,
ADAMTS13, ERICH1, SLC6A7, HIVEP3, SRGAP2, CSF2, DNAJC8, BTRC, HOXA6, IQCB1, FOXL1, HEMK1, ABCG1, KIR2DL3, PCDHGB5, SPACA1, TFR2, DRD3, PYGO1, NCR2, MASP1, GPLD1, NPHP4, BTF3P11, PSME2,
ERC2-IT1, MEAK7, CACNA1F, MTNR1B, APOL5, RPL10, MCPH1, CROCC, ARSB, MYOD1, MTHFR, PRDM1, CROCCP3, GRIP2, ASIC3, ADAMTSL4, CFAP46, KIR3DX1, TMEM143, ASAP3, CEBPB, SQSTM1, PPIAL4A, ADPGK, CACNA1G,
MR1, C22orf31, ATP2B2, COL14A1, PCDHB17P, UBXN1, ZBP1, ADRA1A, COPS2, EDF1, CCT8, NOS1, IFT54, PACS1, LHX1, BTN2A2, TADA3, ABCA7, AKAP5, TACR1, IL36R, COQ8B, RAB33B, SORBS2, GSTK1,
EPOR, RAB11B, SLC2A11, BBS9, MKRN3, SLC6A13, RPS15, HDAC11, ABHD8, OTOF, SLC22A13, PLA2R1, APBA3, ARHGEF10L, DTNB, OR7C1, AANAT, MAP3K13, GRM1, IL2, HTR7, IL18BP, ANKS1B, ARFRP1, HCG9,
MOS, RCE1, IKBKE, B9D2, VWA7, ARFIP1, OR2H1, PRKD2, DNAH6, ADAMTS8, RXFP3, STEAP1B, PON1, RAB40A, ATG4A, PTGER1, TMEM140, BMP8B, BCL2L11, UBE2D4, UCP3, NFKBIB, FETUB, ZNF282, TSNAXIP1,
OMP, MYH8, KCND1, POFUT2, QTGAL, AIRE, SENP5, FOXN1, DGKQ, MIA2, RHOD, OPRD1, BTN2A3P, WNT3, TRMT9B, SNRNP35, PTPRJ, NFKB2, GADD45GIP1, RPL4, EEF1A2, GDF5, NSUN3, OR1F2P, SCN5A,
GHSR, NRIP2, MED4, YTHDC1, SNAI1, ZNF692, THAP3, OGFOD2, DNM2, LINC01711, LOC79015, ELOA2, SLC5A4, PPP3CC, ROR1, ABCB8, AZGP1P1, ZBTB17, NKX6-1, GFRA3, KIR2DS3, CD40, CACNB1, BIN3-IT1, ANAPC13,
WNT6, FNDC11, ASMTL-AS1, EXOSC7, FMO6P, PROC, KHDRBS1, GCGR, BMP1, CHRNA10, EGOT, APLNR, CHAT, ARHGEF16, ST20, ZFTRAF1, OPRL1, XYLB, HOXD12, ZNF154, ZNF276, CPS1-IT1, SARDH, SNED1, ZKSCAN5

Down-regulated or lower (300):
USP49, CTAGE1, TADA2A, SNX29P2, EBNA1BP2, SCIN, FBXO38, RPL39, SSX7, NR6A1, DMC1, RPL32, FAM76A, ZNF174, TMF1, EEF1A1, KCNJ5, TAS2R16, SNX6, NPVF, PDE6A, GTF2E2, PREX2, CDH8, BAG4,
TULP2, MAGEC3, CNGB1, NMBR, P2RX2, RAPGEF1, CYLC1, GRIP1, TRPC3, NPHP1, PDZD7, EEF2KMT, ZNF484, PPP2R5E, OVOL2, ACOT11, DLGAP1, OR7E24, SFPQ, PAX9, PPIA, SIGLEC7, AKAP3, TDRKH, LOC100272228,
UFL1, GALR1, GJA9, OPRM1, TTC38, POU6F2, MAP2K5, GPR75, ZNF345, TRIM15, POU3F3, ZNF343, PPP2R2B, MED14, MPIG6B, BAZ1B, ADAM5, SMIM14, ARMCX4, RRH, HCFC1, SIGLEC8, TAF1, RPS12, ZNF142,
GPR15, ALDOA, TRIM66, GNRHR, TRBC2, CHRNA4, OR5I1, GDAP2, NUP214, TOMM40, ZNF550, PSORS1C1, AFG2B, H2AP, F2RL2, ZSCAN12, HCG4B, RPL9, LOC730227, RAB8A, ASH1L, ADAMTS7, MYL10, DCAF1, ZNF335,
GSTCD, ATG10, MAML3, TRIM27, MYO7B, NOX1, KRTAP5-9, RGS6, SUPT6H, ZBTB14, HUWE1, PHLDB1, RPL18, MPP2, C14ORF56, TRAV8-3, PIN4, GEMIN7, NF2, ZNF391, ZNF79, TTTY2, PLAA, NRDE2, SOCS7,
CFTR, RPS18, ATF7, LOC729164, RPS20, OR1E1, ATP10B, SIRT3, CT62, CRHR1, GPR135, TOP3A, HSD17B10, LOC100130741, DSCC1, TSSK1B, PAK4, HCN4, IKZF2, PTPRS, CSF2RA, APAF1, RPL7, SPAM1, PCDHGC3,
ZNF460, ELP6, LOC100506571, NDST3, LOC644450, KRT84, GRIK4, ATAD5, CRABP2, KLHL18, RPL41, LOC339290, HEATR3, BAIAP2L2, ADAM20, SLC5A7, LOC441601, CRYBB2P1, RPL35, RALGAPA1, PCDHGA11, RPS25, ZNF287, IFNA10, RNF17,
ZBTB7C, KLF17P1, LOC100287483, SLC28A2, LOC100130331, KLHL11, CRHR2, MPL, TEX13A, SLC34A1, AP4E1, CCKAR, IFNA1, ACRV1, CACNA1B, MC5R, RPS23, ULK4, TP73, RPL30, SP2, PHAF1, NKX2-8, LIMD1, SLC8A1,
RBMY2FP, GFM1, PBOV1, POU6F1, SMIM2, KCNK10, SOS2, RPS6KA6, TCP10L3, GABRA4, RPS10, FAM106A, ADGRD2, SLC25A16, TLR6, PDX1, ZC3H7B, ZNF280B, COL19A1, GPR50, NOVA1, EPB41L5, DCAKD, PIWIL1, LRAT,
LOC100294145, BAZ2A, RADX, USP22, ZNF221, MBD2, PRKN, MED9, B4GALT2, WSCD2, IFT70A, AVP, ARK2N, MKRN7P, RAVER2, KIAA0319, SEC14L4, GAPDH, EMILIN2, TMSB4Y, FOXD2, KLRA1P, OR2J2, SNX29, GRIK3,
LOC399904, TMEM11, FABP2, ORC6, FOXP3, ADAM22, RPS4X, LOC100507164, KLK13, NUP50, CNDP2, LMTK2, FBXW10B, SLC2A8, TBX6, CAMK4, ZCCHC4, XCR1, ATXN2L, RUNX2, DIAPH3, KIAA0087, G3BP1, AKAP10, MGAT5,
NPY4R, OR2B2, RAX, SLC9A3, INO80D, GPR31, EIF3M, ARMC9, AOC4P, SEMA6B, RPL13A, PHF8, AFF2, RNASEL, RFXAP, RRP8, MAU2, RNF186, TSBP1, NLRP3, ZSWIM1, FBXW4P1, ULBP1, GPX5, ACTB
